Gene set: SZT2
Species: Homo sapiens
Database: Harmonizome dataset LINCS L1000 CMAP CRISPR Knockout Consensus Signatures
Description: seizure threshold 2 homolog (mouse). The protein encoded by this gene is expressed in the brain, predominantly in the parietal and frontal cortex as well as in dorsal root ganglia. It is localized to the peroxisome, and is implicated in resistance to oxidative stress. It likely functions by increasing superoxide dismutase (SOD) activity, but itself has no direct SOD activity. Studies in mice show that this gene confers low seizure threshold, and may also enhance epileptogenesis. [provided by RefSeq, Jun 2011] (NCBI Entrez Gene Database, 23334)
Link: https://ncbi.nlm.nih.gov/gene/23334
Set type: gene perturbation
Association: gene-gene associations by differential expression of gene A following perturbation of gene B
Measurement: gene expression by L1000 assay

Increased expression (249):
CXCL13 DNMT3A CXCL9 SIK1 SRGN LTF AHSP PDZK1IP1 SLC4A1 BASP1 RNF167 ALAS2 CD40 HBD CST7 GBP1 IL32 IDO1 SELENBP1 CXCL10 MMP9 NFATC3 DUSP2 TNFAIP3 NR4A1
MS4A3 BIRC3 CRISP3 AMPD3 NR4A2 COL4A5 IL2RG PTK2 CLC ITK LCK S100A12 CDH3 PRUNE2 CXCL1 WT1 CCL5 GZMB CXCL11 P3H2 BANK1 CD3D NEBL RUNX3 ARG1
XCL1 ATP8A1 VEGFA LY75 BCL2A1 EGR3 GZMA DEFA4 CD8A MAGEA3 TARP SPRY2 CEACAM8 NETO2 CEACAM6 TMEM158 IKBKE TAL1 EPB42 PLAT MICAL2 IRF8 NLRP2 SNCA LXN
CXCL12 NFKBIE RGS1 GZMK ACOT7 S100A9 CCL4 TLE4 LAMP3 IL2RB WWC3 PER1 RFTN1 PMEL RASGRP1 SMC1A CD247 CSF2RB SRD5A1 MS4A1 PLAGL1 RBM38 MAP7 IGFBP4 KRT1
CAPN3 EPHB2 TNC LBH BPI MLPH SPOCK2 COL4A3 CXCL6 STAT1 ZNF185 FLNA FOSL2 CHKB ENO3 TGFBI TGM2 ANXA3 BTN3A3 JCHAIN ANO10 PTGER4 TFF1 CCNB2 COL4A6
KAT2B ADARB1 ALOX5AP SOCS1 TNFRSF9 CCL19 TYRP1 LCN2 SLC2A1 MPO CHD7 IRS2 SLC22A4 PRKCA CPA3 PIK3CD CD69 MMP8 ARMCX1 PRG2 EGR2 ADGRL2 PKM PAX5 ACP3
AMMECR1 H1-0 ACTN1 NPR3 TCIM SLC7A5 RNF144A AQP3 NES SVIL PLEK IDI1 SLC27A2 MNDA BCAS3 ARNT2 XPO7 KLF11 COG7 ABCC4 MCM2 PDZRN3 ELANE BTN3A2 AKAP11
TATDN2 BMP2K CWH43 IL21R CDHR1 FCN1 MSRB2 RAD23B CD79A CELSR1 SERPINI1 HCP5 PPM1H BBOX1 MARCHF8 APOBEC3B SPAG1 DENND2B HERC2 EREG NKG7 XK AKR7A2 GOLM1 CSRP3
CD19 SFRP1 AKT3 EPHX2 NFE2L3 ARPP19 TRAF5 AHNAK2 PRTN3 ZC3H12A JMJD6 HMBS GPM6B XIC COCH VCAM1 WARS1 NR4A3 CAMP LRP2 TNS1 MSMO1 EPRS1 SERPINA1 CTSW
ATP10D NUSAP1 THBD LYPD3 POU2AF1 MAN1C1 HPGD RAB38 CD83 PRR15L STUB1 CCR7 ORC1 TTN PIP4K2A TYR SDCBP ACP5 CAPN6 COL7A1 KLF1 IFITM1 G6PD TRAF1

Decreased expression (250):
GAPDH, EIF5A, CASP2, BEX1, TM9SF3, MGP, DKK1, KRT19, OPHN1, SERPINA5, CASP10, SCD5, PERP, TFPI, CTSZ, EMP1, AKR1C3, SPINK1, APOD, CTNNB1, IFI6, ASRGL1, EIF2S3, RAMP1, CNOT4,
CYBA, SCRG1, HEBP2, CEBPA, AMDHD2, CFH, CLEC3B, LGALS4, PLAAT3, AKR1C1, DSP, ALDH1A1, TCTN2, TMT1A, CFI, KRT18, CXADR, GPX4, THBS2, HSD17B2, REEP1, LGALS13, GLUL, AKR1C2, POLR2D,
F3, ASPN, ARHGAP29, PEG3, IGFBP5, TGFBR2, MRPL18, CARMIL1, AHNAK, COLEC12, HNRNPL, EPS8, ABHD3, ABCG2, SERPINF1, NPY1R, NPTX2, ANXA1, EPCAM, OSTF1, F2RL1, SCN3A, BRD2, CD99, NUTF2,
TM4SF4, USP7, CFD, RBBP4, NDUFV2, NRN1, CX3CR1, SNHG32, SELENOP, HSPA1A, NUDT11, MDK, DHRS2, PLA2G2A, GSN, CES1, SEM1, IPO13, EFNA1, CP, ELOVL2, TIMP3, A2M, SSBP1, TXNIP,
SYT1, HOXC6, TXN, RPL14, TAF9B, RNASET2, CMAHP, RGS10, SCGB2A1, SNAP25, CRIP1, ITIH2, DSTN, SHTN1, NSA2, EIF6, LYN, MYOF, WSB1, TBCA, FKBP5, CAMK2N1, CLEC2B, LIMS1, YWHAE,
MAPT, DYNLL1, S100A10, PRKAR2B, PAPSS1, NPM1, SLC6A1, KRT8, MT1M, AEBP1, TSPO, PFDN5, MEN1, SDC2, ZMAT3, CCN2, SPP1, COMP, INSR, ADI1, ATP5MG, SERPINA3, MAOA, THBS4, MERTK,
YIPF5, GSTM3, MFAP5, SSR3, PSMA6, VPS35, MTUS1, AKAP12, PLPPR1, AGPS, ID2, IFIT1, FADS3, SPTBN1, MBD1, MBD2, NDUFC1, CSNK1A1, FYN, CERT1, PRNP, GSTO1, GNAS, TANK, ALB,
CLIC1, GPX3, DCN, NDUFB8, POLG2, ACYP2, PTPRN2, MXRA5, IL1R1, TPD52, KHDRBS3, RGS5, NLGN4X, AMBP, PPP3R1, AGAP1, MYO6, VSIG4, CCNG2, F13A1, GADD45A, ACSL4, PRDX3, EEF1B2, MSX1,
ITCH, WASHC3, SEPTIN11, ADIRF, FDX1, CPVL, DYNLRB1, KRAS, ZNF165, RPS8, SCARB2, RNF14, PLIN1, TMEM259, GRK2, C21orf91, MYCBP, GLOD4, PPP1R1A, SELENOF, SCAF11, SAT1, STMN2, SFPQ, ATP1B3,
MAP2K5, APOC2, MT1E, SLC35E3, HSBP1, S100B, RNF141, CEPT1, PTP4A3, MPHOSPH6, HK2, RPS25, STEAP1, DEF8, CEL, SLC38A2, MECOM, RWDD1, CASP8, FAU, PSMB1, CALHM2, METTL5, MOB4, CITED1
